Organism: Homo sapiens
Source: Enrichr library L1000 Kinase and GPCR Perturbations
Set type: genes differentially expressed after knockdown, knockout, mutation or overexpression of the named gene
Resource: https://clue.io/

Up-regulated or higher (300):
AANAT, AASS, ACOX2, ADAM20, AGGF1, AKIRIN1, ALDH1L1, ANKRD26, ANP32A, ANP32B, AOAH, APOBEC3C, ARID4A, ASH1L, ASIP, ATF7, ATG10, ATMIN, ATP11A, ATP2B3, ATP2C1, ATP4A, ATP6V0E1, ATP6V1G2, BAZ2B,
BICRA, BIN3-IT1, BRF1, BTN2A2, C22orf46P, C2orf72, C3AR1, CABP1, CBR3, CCDC7, CCNH, CCPG1, CD209, CD7, CDC50A, CDK2, CDK4, CDKL3, CEACAM5, CEP162, CEP43, CHCHD7, CHMP6, CIITA, CINP,
CLCN2, CLEC1A, CLXN, CNDP2, CNPY4, COL16A1, COLQ, CPQ, CRACDL, CSGALNACT1, CXCR6, CYB5R1, DHDDS, DIRAS2, DMD, DMWD, DNAJC16, DONSON, DPF1, DRD4, DRICH1, DUSP9, DZANK1, EBNA1BP2, EIF1,
EIF3H, EPO, ERAP1, EXD3, EYA3, FAM120C, FBRS, FBXO34, FERRY3, FIP1L1, FMO6P, FOXN1, FSTL4, FUT5, FXN, GATB, GDF11, GDF9, GFOD3P, GMPR2, GNL2, GOLGA8B, GPR32, GRIA3, GRIN1,
HCG26, HCP5, HES2, HEYL, HHAT, HLA-DRB6, HLF, HNRNPC, HNRNPU, HRH2, HSPA8, HTN3, IBSP, IFI44, IFNA10, IFNA6, IL11RA, IL21R, IRF1, ITFG2, KCNA10, KCNC3, KCNH1, KCNIP1, KCNQ3,
KCTD17, KIF20B, KIN, KLF12, KLF17P1, KRT37, KRT8P12, LAMA1, LANCL2, LDLRAP1, LIME1, LINC00342, LINC00472, LOC100134713, LOC100499177, LPAL2, LRRC37A4P, LRRN2, LSM6, LY96, MAPK11, MAPK4, MAST3, MBD4, MED27,
MIA2, MLL4, MNAT1, MNS1, MRPS34, MTFR1, MTHFR, MUC8, MYH15, NACA, NDE1, NEDD9, NELFCD, NEMP1, NEUROD6, NFIB, NMRK2, NMT2, NMUR1, NPY1R, NRIP2, NT5M, NTHL1, NTRK3, NUDC,
NUDT18, NUP160, NXPE4, OR7E19P, OSBP2, OSGIN1, PARL, PAX8, PCDH1, PCNX4, PCYT1B, PDCD1, PDE11A, PDE6D, PDGFA, PECAM1, PES1, PFKFB4, PHAF1, PIEZO2, PIGK, PKLR, PLCB1, PLD2, PNMT,
POLH, PPARA, PPFIA2, PRB4, PRDM1, PRDM2, PRKCH, PRPF38B, PSMB1, PSMB10, PSMB9, PTPRU, PXMP2, PXN, QSER1, RALGAPB, RALGPS1, RAN, RANBP17, RASGRF1, RBBP9, RBM4, RBM4B, RGR, RGS10,
RHO, RIC8B, RIPOR2, RNF8, RNGTT, RPAP3, RPL14, RPL24, RPL3, RPP38, RPS10, RPS19, RPS2, RPS20, RPS4X, RYR2, SALL1, SCAMP4, SCNN1B, SEC14L1, SEC23B, SECTM1, SEMA4G, SENP5, SETD1A,
SFPQ, SHMT1, SLC17A9, SLC2A9, SLC35E2A, SLC9A2, SMR3A, SNAP23, SNRNP200, SPOUT1, SRRT, SSX2IP, SULT1B1, SUPT16H, TAT, TDRD1, TESK2, TESMIN, TIMM22, TLR6, TMEM214, TMX1, TOMM20, TRAF3, TRAF3IP3,
TRIM27, TRPC2, TSPAN9, TTLL5, TUBGCP2, UBQLN2, VAPB, WBP4, WWP2, YARS2, YIPF3, YWHAB, ZC2HC1C, ZCCHC14, ZCCHC2, ZGPAT, ZKSCAN4, ZNF14, ZNF280D, ZNF446, ZNF571, ZNF7, ZNF75D, ZNF770, ZSCAN32

Down-regulated or lower (300):
RXFP3, SIRT3, HOXC5, NIPAL2, RUNX1T1, MIR622, ARHGAP44, RHBDD3, CMKLR2, ARL1, SEC22A, TBCE, PACC1, RNF216, FARSA, NSG2, SERPINB13, P2RX6, HBD, ALG12, SMIM7, NRXN1, PACSIN3, EXOC6B, OTOR,
METTL18, MAP2K2, SCAF11, NCAM2, HACD1, TMCO1, KPLCE, BRCA2, SCNN1D, ABHD14A, PRKN, U2AF2, LILRP2, BMP8B, MAGIX, ZNF133, VPS72, ADCYAP1, DMC1, HEMK2, ZMAT4, CCDC9, DPYSL2, BEST2, ZNF302,
MTMR3, MCHR1, TRMT61A, FAXDC2, H2BC13, SREBF2, FIBP, GJB3, SSTR4, RB1, SAMD4B, AHCYL1, SLC6A15, CRCP, POMP, GLRA1, LSM12, SP3P, CNTLN, COL4A3, P4HB, CDK5RAP2, CEP41, MAPRE1, MCUB,
ARHGEF5, TRO, RBPJL, FLRT1, DNAJB2, TAGLN2, TRPM2, SORL1, APH1A, CDX4, DLX4, LMCD1, LSS, GPBP1L1, NECAP1, GBX1, EPN3, BANF1, SCRT1, CFTR, ACTL6B, ATP7A, FRMD1, CD226, CADM3,
ARHGAP1, PRORP, MTERF1, SMPDL3B, NUP85, CD207, PCDHB3, CDC20, SLC17A5, PRDM11, SCIN, NXF3, TACR1, REEP2, LRIT1, SCGB1D1, ART4, HOXA10, KCNH2, SLC75A1, PTPN9, ASTN2, HMGCS1, CSDC2, ZMYM4,
ULK4, MAPKAPK5, ANXA9, RPL37, WNT8B, GTF3A, NCK2, TMEM164, STK26, MINDY3, CAPN9, ATP1B1, ARHGAP35, OTUD7B, SLC25A22, ZNF460, MAST1, CPLANE1, ARRB1, NUDT11, HNRNPA0, TMEM222, SPATA6L, UBE3C, ATP10B,
NTN1, EIF5A2, PPP1R37, TNFAIP2, NBEAL2, LARP4B, TFIP11, CSRP1, VIL1, TRPM6, URB2, ZNF202, PAX7, FDPS, MCUR1, PALMD, RDH8, TTF2, PRPH2, RRP1, BTNL8, CAV3, JAK3, CRCT1, DAP,
ENO3, MZB1, GNG13, ACOXL, ABCB4, CRYBA2, DNMT3L, KCTD2, WDR70, ARF6, ABHD17B, EFNA5, PCDHA5, TMEM156, EIF1AX, H3-4, TNNC1, UTP20, ALCAM, PITX2, ITPA, ARL4D, CHP2, TNR, ABCC8,
MAGT1, CENPM, NPHP1, EDA, LOC155060, RNH1, IFNGR2, SHISAL1, ADRB3, CSTF2, ABCA6, PRSS53, LIG3, POF1B, DUSP3, PPP2R5D, ITGAE, DOCK5, MINK1, RASSF7, TAF6L, HSD17B14, CADPS, MTNR1A, ZIC3,
TEX11, FOXL2, KIF17, MKLN1, EFCC1, CMC2, ASB1, RIMS3, TNFRSF10D, ZFR2, RPS6KB2, IHH, LIMK1, STXBP3, OR7A10, ST18, CTTN, PRKCE, MRM1, MUSK, CALML5, ATP1A3, GNL3L, ACOT11, GARNL3,
CDKL2, RBM17, NUP88, IBA57, GPR132, IL10, IGHM, CCDC30, NRL, CHRNA4, NSL1, CORO1B, LAMTOR5, EZR, VEZT, SLC25A42, COA7, TRPV5, DMPK, GPR25, GRIP1, KDM6B, DSC3, CAND2, CAB39L,
SUCLG1, CYP3A43, TOGARAM1, NDUFS8, GRM8, INSL6, EFCAB14, FOXB1, MYL4, ACE2, HOXB8, SMARCB1, CHIA, LFNG, UNC93A, OVGP1, CACNA1F, PLOD3, LOC100130354, GNAI3, FAM89B, FOXD3, TGM1, TSG101, HERC3

Gene list: PTK2B knockdown 96h HT29
